CRCGN016_MCF10A.TP53.M_24H:O21
Homo sapiens, Harmonizome dataset Carcinogenome Chemical Perturbation Carcinogenicity Signatures

tegafur 11.33 um perturbation at 24 h in MCF10A.TP53.M (Carcinogenome)

Set type: small molecule perturbation
Association: gene-small molecule perturbation associations by differential expression of gene following small molecule perturbation
Measurement: gene expression by L1000 assay

Increased expression (892):
COMP, DENND2D, LOXL1, MAMLD1, GHR, CIAO3, PKIG, DSCC1, LAGE3, UBQLN2, UBR7, SLC5A6, FOS, PLAAT4, MMP2, CCDC85B, COL11A1, SMNDC1, VAV3, BCAS2, KIT, SLC25A13, TP53BP2, C5, TESK1,
LIN7B, MAGEH1, ZNF85, MINPP1, PTGS2, SLC10A3, UBE2L6, WIF1, CADM1, MPC2, BLNK, SLC17A5, BRS3, FLCN, CAMKV, MYBL1, ASPN, BET1, VTCN1, TIMP2, DCK, HPGDS, KCNA1, LGMN, DGKI,
CDKN2AIP, CRBN, PLEKHA6, GRM3, MOB3B, EFHD1, FGD2, SLC27A6, FRRS1L, SLC35A1, PRKCE, DGKB, DUSP28, SYN1, TBC1D31, MAP7, CLDN11, ACAA1, PTPRD, KRT19, SETD6, STIMATE, UGDH, ADGRB2, STK10,
TAF5, SNX7, ZNF136, FAM131B, FGF7, PDE1A, GPRASP1, TLN2, SEMA7A, GPR18, ARHGAP22, ARPP21, RBM15B, IGFBP3, KIF5C, GPR6, ANTKMT, PSMA2, DYRK3, CAMTA1, QPCTL, COL8A2, GNG7, HTR1B, SLC1A6,
RAB3B, CCN5, TSPOAP1, B3GAT1, GTPBP8, JMJD4, PLAAT1, MTSS2, TRIM13, HDAC9, CAPN9, UNC13A, RECK, SOX2, TRAPPC14, APOBR, EOLA1, SLC30A4, MARCHF1, ISOC1, SIDT1, GABRB2, FZD1, TNFRSF11B, RLN2,
AMBP, CYP26A1, EFR3B, ASGR2, GET1, RYR2, ADCYAP1, BSN, POLM, FBXO3, PRKAR2B, ANO3, HPCAL4, CACNB4, ITGB7, ZNF606, KIF26B, MPP2, TEP1, KCNJ4, CLPS, CACNG2, CROT, THBS2, MYL9,
YIPF1, COLQ, NRXN2, PAX8, PSPN, DACT1, ZSCAN18, KCNH1, ZP2, SMIM41, ZNF74, PSMB9, HPCA, FBXO41, NAP1L3, RAP1GAP, ARMCX1, AIRIM, PDE1B, CA7, RASL10A, THRB, ENTREP2, MYLK, CYRIB,
CEP15, CERT1, GNG3, STOML1, CNPY3-GNMT, CALY, SLC37A1, SLC15A3, TRAIP, NAGLU, PGBD5, MATK, SYNDIG1, CCRL2, PKDREJ, OCM2, TFR2, SLC22A17, PSMB10, PTK2B, RAP1A, NUAK1, ASTN1, GINS1, ITFG1,
TCP10L, PLAAT2, GUCY1A2, MYNN, TMEM176A, SPRYD7, ONECUT1, GABRA1, GRM5, OMD, SIGLEC9, NECAB2, FGL1, DRD1, PLSCR1, LYL1, RPS6KA6, DNAJB9, GRIA3, ATP6V0A1, SMURF2, C8G, ATP1B2, CCNE2, SOX3,
TCEAL2, AP3M2, PDE9A, RGS16, DPP6, SPAM1, AKT3, CELA3B, NEU3, FRMPD4, AMH, MXRA5, PDE1C, NIPSNAP3B, LRRC61, PEG3, PAFAH2, GABRQ, DDN, AGAP2, IFT22, SPINK4, CNKSR2, SCN3A, PPP1R9A,
DCSTAMP, CSH2, ZNF135, HTR6, MTMR10, ZSCAN16, ZNF544, ASCL3, CEPT1, TMEM8B, SSTR4, PLXNC1, PGP, SCN2A, ACVR2B, TREM2, CCDC30, PPP1R3C, VDAC3, OR10H3, KISS1, IAPP, LRRTM2, HLA-DMA, DNAJB14,
PCDHGA8, CHRND, PHAF1, SCNN1D, ITIH4, STAT5A, RASGRP1, LYN, IL7, GPR19, ABL1, KRT8, IQSEC2, PNLIPRP1, GSTT4, MLLT1, COQ8B, CEND1, FBF1, APOL5, ZNF257, RUSC2, ANO2, ITGAX, GPR32,
SLC9A2, ZNF667, KLHL1, RCVRN, NFKBIE, ADH1A, TNFAIP6, WNT6, NYX, OMP, CYP17A1, ACTL8, GPR22, SLC6A12, LOC102724652, RHAG, DUSP21, OR3A3, C2CD2L, FOXH1, GPR132, HAT1, IPO13, PRSS50, RPE65,
CACNA1B, COMMD9, DBF4B, MROH7, HTR1A, ITGA2B, SCN3B, PRLR, ATP6V1G2, WNT2, CRB1, PRAMEF12, TREML2, ZNF197, CCDC106, CALHM2, SEPTIN4, LDOC1, CAMK1G, GCH1, CHRM4, SLC24A4, TRIM11, ST8SIA5, CNKSR1,
EMILIN2, OR2H1, ZNF223, GAL3ST4, FSD1, NGF, TXNDC9, FAABTP, TEX14, KLHDC3, NME5, ITIH1, ZNF804A, EMC10, TLR4, RIPOR2, TCEAL1, GNG13, DPYS, ADAMTS12, SSBP2, REXO5, AKAP5, KRT23, TBX2,
LSP1, FN3K, BCL2A1, PRKRIP1, TG, CNNM1, HAAO, PTPRU, SYK, LOC124906741, GUSB, ARC, PPFIA4, MOSPD1, ERMAP, ADAM9, SLC2A10, PITX3, GTF2B, B3GALT5, AMOT, EFNB3, GRIN2B, CDK5, OPN1MW3,
GREM1, MFGE8, ATG101, COL19A1, DNMT3A, OPN1SW, TEC, PGAP4, KCNK10, CRNKL1, PLA2G15, EFNA2, KCNAB1, H2AP, TOPBP1, ST8SIA3, PTPRN, OR7A5, TF, DDAH1, USP20, PREX2, CA4, CHD6, ADAM11,
RAB17, GUCY1B1, CHST5, VCAM1, RALYL, FANCF, IL25, ANGPTL2, SCIN, OPRK1, JADE3, CYCS, TIMM8A, AHSP, FGF22, SLC2A4, ST6GALNAC5, USP27X, PPFIBP2, SMIM29, S100A5, RASAL1, CSF1, TLR5, MAP9,
SLC6A5, TAF1C, PRKG1, ARMCX2, VTN, FGF6, GNGT2, TRIM8, NPY4R2, ZNF8, TTC9, ZNF235, DRC11, AK5, P2RX2, NTAQ1, ZNF253, SBDS, MOBP, LRRC32, CD52, GCA, STK38L, KIF1A, TTLL1,
NACAD, RNF128, SULF1, ABHD6, ZNF415, IL6, PEG10, SLC28A2, XPNPEP3, RPUSD2, FSHR, ZKSCAN7, L2HGDH, RNF2, RRH, TAF5L, TRIM45, CDH6, ZBTB3, CHRNA4, HBQ1, NLGN3, CPLANE1, SYN3, NDST3,
ZNF492, ZNF394, STX7, IFFO1, BMP10, TRIM46, H2BC21, CYP2E1, CAB39L, FBXL18, SLC22A13, LOC124900193, UPK2, ZCCHC10, KIF25, WRNIP1, CCL16, PVRIG, YPEL1, OR5I1, RECQL, MED9, CDADC1, TCEAL9, KANSL1,
AGFG2, HSD17B6, ATRNL1, PARM1, OR10J1, CCL2, KRTAP1-1, COL5A2, CILP, RGS4, LYRM1, NAA40, KIAA1614, TBX5, AFM, VAX2, CRYBB1, KAT2B, COL10A1, PDE5A, PROX1, PCDHGA9, METTL2A, PCSK1N, CDC50B,
GOLT1B, CCT8L2, DYNC1I1, SLC5A2, DYRK2, ZNF835, VPS41, RYR3, DHRS2, PODNL1, FGF16, SLC9A3, SLC68A1, WDR41, FGFR4, DEPTOR, ALK, AGL, PCLO, ICAM5, MAGEL2, GNAO1, NUP153, ANGPT4, CARD9,
DNAH2, OVOL3, DOK5, SMAD7, ZNF124, GTF2H1, SV2A, MAGI2, RIMS1, KMT2D, DOC2A, RFPL3, DDX25, B3GALT2, CELA3A, ITPKA, CDO1, ABHD18, CHST4, ZNF250, CDK14, LINC02854, CRYBA4, BEND5, BFSP2,
CTSE, CNNM2, GHSR, CSDC2, SRY, TRIB2, CRYBA2, MSR1, AOAH, ARL4C, PALM, NHERF4, PCDHGA10, ADAM30, HOXB8, CACNA1E, MTM1, PRR36, SACK1E, MED22, SGSM2, GFI1B, TMEM121, LALBA, GABRA4,
RAB33A, INPP5B, GHRH, NEUROG3, LOC102725023, HPX, SCN2B, RASA2, BMP2K, RTP4, GABRP, MC1R, DNALI1, DYNC2LI1, PPFIA3, PLEKHO1, TCEA2, CYRIA, XRCC2, KCNC1, AP1M2, ZNF221, PLSCR2, TSKS, ZFY,
KCND2, NXF3, WNT2B, ZFP2, DOCK3, SLC6A1, ANKRD37, H2BC3, TOPORS, IGSF6, TAS2R13, ATG10, CCDC177, NKX3-1, KIR3DL1, CHRM3, LRRTM4, MAGEA8, PIPOX, SSPN, TIMM50, ZNF34, AGRP, RGS9BP, TAS2R8,
NMBR, PTGIS, STAT4, CASD1, GJA5, PHYHIP, ACTR8, DAGLA, MAN1A1, STAT5B, DKK3, LOC107987479, RGS10, SLC16A8, GDPD3, DSCAM, BRINP1, ZNF3, DDO, PGAP2, SHOX, KCNQ2, TERT, ABL2, ATP2B1,
ADGRB3, ZNF175, RNASE6, PRDM14, NPAP1, STYK1, SLC4A3, RDH5, MCUB, FICD, KCNIP1, SYNPO2, ARPIN-AP3S2, RFPL2, KCTD13, TRPM8, TMPRSS3, DCX, PIK3C3, CCNE1, GATA1, RGS19, OR1D4, APIP, ADCK2,
GFRA4, ONECUT2, OPCML, OLFM4, FCER1A, HRK, RBPJL, PNMA8A, HDAC11, GP9, ICA1, MMP24, ETV7, PLEKHG5, TMPRSS6, PPM1D, TULP2, KLRG1, MYO3A, KCNJ8, TNFRSF11A, KCNJ5, TLR3, ARHGEF38, KHDRBS2,
LYZL6, TDRKH, CRYGA, RLF, TMEM158, SCG3, MEF2C, DNAJC6, OR1E1, SNAP91, H2BC6, HIGD1B, S1PR2, CINP, FAM90A1, LHX3, TSPO2, RNFT1-DT, CAPZA2, C5AR2, CXXC4, USP29, SH3TC2, ZKSCAN4, CD101,
KL, PDE12, ZBTB7C, CHPF, BTBD8, PARD6B, GATAD1, OTOR, TEDC2, CD180, LEFTY1, CLN8, SH3BP5, MORC3, PRSS23, THRA, ALLC, ZNF652, CBFA2T3, CCL7, TDP2, APOC1, LARP6, GCC2, BBS9,
FKBP1B, OR12D3, MAP6D1, EYA3, PRIM1, PPIL6, ETV6, GALR3, SUSD4, OR3A1, SEMA5A, STXBP3, SCN8A, RBP4, DOP1B, CERK, OR1G1, SLC25A22, PLPPR1, TBPL1, TPST2, RAB6B, REM1, THY1, GPR3,
MS4A12, KRT33B, COX7A2L, RASL11B, EGF, RRAGD, TSHR, OPRD1, AMELY, PDE6B, BCL11A, SYNGR4, SEMA6B, PLAG1, ORC4, ITIH2, HTR2C, CNOT4, TRAPPC13, TBX21, CGRRF1, KCNH2, SLC22A11, PLA2G2E, ARHGAP26,
ACTR3B, SCAMP5, FAM110B, COL14A1, SAMSN1, ZNF362, RIT2, NXPH3, ZIC4, KREMEN2, ORM2, CEP83, WDR19, GJA3, GNAZ, HCN4, PIK3R5, ITGB3BP, CLDN4, BMP15, BCL7A, OR2C1, CNTN2, GPR75, LHX5,
CELA2B, GPR85, LMTK2, TAS2R3, KDM5D, CA14, KLF1, STMN4, KIR2DS2, ADORA1, SPIN2A, PTCD1, MMP1, ASIC4, HERC3, SAP25, BEST2

Decreased expression (270):
PLK1, KRT14, PYGL, CDC20, MSN, UBE2C, CDC25B, KIF20A, UQCR10, AKT1, ADI1, ADGRE5, UBE3C, SLC35F2, OXA1L, PFN1, TOP2A, CLTC, ETFB, KIF14, ECH1, SDHB, FASTKD5, BASP1, JPT1,
DDIT4, LRP10, HSD17B10, INTS3, ANXA2, CDCA3, VPS28, MRPS16, GNAI2, SH3D19, PUF60, TUBA4A, COX8A, ACTN4, MT2A, FABP5, MYC, ORMDL2, NFKBIA, HSPD1, PGAM4, PSMD2, CAPNS1, DYNC1H1, ARFIP2,
HSPB1, AXIN1, TPX2, RCOR1, BLCAP, PARP1, STUB1, RPN2, ADGRA3, ATP6V0B, NCAPD2, SEC61A1, PCBD1, SSR2, GYS1, MVP, ASPM, TSPAN3, NDUFS2, PGM1, ADAR, UBE2S, TACC3, PSME2, MZT2B,
WASF2, UBA1, TKT, SORBS3, PARP4, CENPA, CCT3, MRPS2, BIRC5, CCNA2, TUFM, PLCB3, RNF167, GSTP1, CTSL, RPS26, LOC124908558, PLOD3, HMMR, MCM3, SLC25A46, TMBIM6, TUBB6, PROCR, ITGA6,
ATP5F1B, LAMB3, TMED10, CS, NUP85, CDK4, CDCA4, TGFBR2, HEATR1, RBM10, DCTD, CAB39, LARP1, CCNB1, PSMD8, PRDX1, PRMT5, MPZL1, TCERG1, LAMTOR2, CDA, RPL11, ATP5PD, REEP4, KIF2C,
FAH, MICALL1, LOC112694756, ATF4, MTX1, MRPS7, FAM168B, BMS1, PRMT1, LAMC1, MRPL24, HNRNPA2B1, NPLOC4, LAPTM4B, VAT1, RBM23, SETD5, CCDC86, RSAD1, COL4A2, KDM5C, ENTREP3, WDR1, RABAC1, AARS1,
KLC1, ZC3H7A, ENO1, GNAS, TXNRD1, NOL9, MAP4K4, PFDN2, EIF4G1, VIM, NUSAP1, POLD4, TRPC4AP, ADIPOR2, NUP62, TCTA, MKI67, KIF5B, TRIM28, RPL18A, AATF, SMTN, SNX24, PSMB4, LDHD,
GOLGA3, MRPL12, WDR83OS, MTDH, TSPAN4, CCNB2, STX10, CLCA2, CLPB, OAZ1, COX6C, IARS2, GRWD1, PMF1-BGLAP, DLGAP5, MID1IP1, PPARG, DEPDC1, LGALS7B, TDP1, GRB14, HSPA8, LRRC59, COL17A1, FERMT1,
SUPT16H, TNIP1, AHNAK2, CCT5, NCK2, KDM1A, AFG3L2, PRPF8, CARMIL1, RTN4, GFUS, XPO7, ELAVL1, CLOCK, ATP5F1A, KIF23, BAG3, ALDH3B1, RBM14-RBM4, HACD3, ANP32B, PRKAG1, BAZ1A, DSG1, PABPC1,
NEDD8, ATP6V0C, OXSR1, DDX10, YIF1A, TUBB4B, PPP2R5E, CDC123, MT1X, FTSJ1, CCNF, TMOD3, DARS2, GGNBP2, TXNDC5, NCOA6, SLC1A5, SLC39A4, OS9, SEMA4D, P4HB, RALB, USF2, AP2M1, YTHDF2,
HELZ, GDE1, SEC24C, TMEM147, PIK3R4, ANO10, LTBR, EPRS1, CHD3, ZDHHC24, TCOF1, UQCRFS1, FOXM1, ARL6IP4, NOP56, POLR2B, HSP90AB1, ITPRID2, POTEF, DDB2
